Organism: Mus musculus
Source: Enrichr library Aging Perturbations from GEO
Set type: genes differentially expressed between older and younger samples
Resource: http://www.ncbi.nlm.nih.gov/geo/

Up-regulated or higher (349):
Mrpl42, Arid5b, Prmt8, Stat4, Cdh19, Irag1, Trpc3, Wdr76, Nr2f1, Chst9, Snora52, Tmem144, Rasgrp1, Sfxn3, Gabrd, Tstd2, Mcub, Fhdc1, Septin4, Snord61, Agmo, Gm10754, Rtn4rl1, Zmat4, Slc17a7,
Umodl1, Anks1b, Pls1, Kcnab1, Shox2, Mpeg1, Klk6, Cox7c-ps1, Cldn34c1, Grm4, Lage3, Rfwd3, Tnc, Auts2, Defa31, Exph5, Gcnt4, Sh3d19, Ttr, A830039N20Rik, Mef2a, Grm1, Ankrd34c, Wdr20, Hmgcl,
Tafa4, Mlip, Dusp1, Adcy1, Zfp385b, Rassf6, Nmi, Mansc1, Rlbp1, Sv2b, Iyd, Chrna4, Rcsd1, Ndufb10, Ptpn3, Stmn4, Clp1, Inpp4b, Sptssb, Trpm6, Otx2, Angpt2, Trim13, Rps17, Etnppl,
Vipr2, Dcn, Psmc1, Pms1, Grin2b, Zic2, Uqcrh, Nup43, Rhox4g, Sec61g, Scd3, Eif2ak2, Utp14a, Tcf7l2, Gabra4, Cck, Ndp, Gnal, Ndufs5, Pln, Rsrc1, Cdkl5, Lrrc7, Fbln5, Trhr2,
Defa22, Tomm7, Cdh12, Utp3, Ppp1r3a, Slitrk6, Ramp3, Mctp2, C330024D21Rik, Gm5941, Epn3, F11r, Clmn, Mir682, Cd63, Camk1d, Rgs7, Mef2c, Samt1, Kcnc2, Ptk2b, Fam237b, Srpx2, Anks1, Ndufb4,
Blnk, 4930522L14Rik, Kcnk4, Stxbp6, Tstd3, Far2, Kcnab2, Tipin, Rpl34, Rgs7bp, Hdac9, Cacnb4, Snord15a, Rims2, Psmb8, Pvalb, Cplx1, Serpinb1a, Eif2a, Esrrg, Shank3, Ptpn4, Maob, Ociad2, Zfp804a,
Kyat3, Il33, Neurod1, Them6, Ccnb1ip1, Clgn, Prkcg, Sh2d4b, Pfdn1, Npas2, Epha4, Kcnmb2, Catsperz, Synj2, Rps6ka3, Kitl, Ca13, Rorb, Nkx3-1, Calhm5, Cdk19, Zfp72, Rassf3, Acat3, AI593442,
Mnat1, Bud31, Fign, Kmo, Pecr, Ier3, Snx20, Bcl6, Nrn1, Snrnp25, Vav3, Scn4b, Rangrf, Pakap, Ephx4, Eola1, Rny1, Frmpd4, Ankrd45, Jph1, Akr1e1, Sostdc1, Adm, Cntn4, Chm,
Tifa, Gpr63, Atg4a, Opn3, Homer2, Slc24a2, Prox1, Cox6a2, Cit, Irak3, Ifit3b, Lrrtm1, Cwh43, Bok, Rpl37, Rnf7, Rpa3, Rab37, Atpaf1, Sh3bgrl2, Pcdhb9, Peak1, Fmn1, Pcdhb13, Meis2,
Akap19, Rny3, Snx31, Oxr1, Creg1, Foxp2, Medag, Laptm5, Atp6ap1l, Foxp1, Grk5, STXBP3A, P2ry13, Gm4924, Gpr151, Cox7b2, Cyp4f15, Ntng1, Rasgrp3, Ddx4, Slc19a3, Pamr1, Ano3, Nudt2, Pcdhb3,
Mreg, Nexn, Igf1, Spp1, Gpr4, Pcdhb2, Necab1, Grin2a, Rps23, Rpl22l1, Etl4, Kcna4, Cyp2j12, Sgpp2, Lhx9, Slc25a31, Pou6f2, H2ac21, Sord, Zic1, Amotl1, Cyria, Anln, Necab3, Slc7a8,
Tnnt1, Adora2a, Hmg20a, Riok2, Pfdn2, Shisa6, Grid2ip, Gbe1, Mir124a-2, Adra2b, Etv1, Ano5, Tll1, Pkp2, Prkch, Styxl2, Lmo7, Arhgap32, Pir, Lgals1, Lactb2, St6gal2, Synpo2, Mgst3, Ndufa1,
Rora, Pdp1, Plekhg1, Nrip3, Gbx2, Xlr, Ppp1r1b, Hbb-bt, Mcf2, Lef1, Ramacl, Syt7, Herc6, Clybl, Mybl1, Sycp3, Efemp1, Rpp25, Grm3, Shc3, Prkcd, Apod, Acvr1c, Hlf, Zfp268,
Rps29, Cep20, Ppih, Rasd1, Smpx, Nefm, Zfp385a, Ccdc28b, Pde7b, Serpinb9, Nap1l5, H2-Ea, Cpa3, Pcp4l1, Cacng7, Efcab10, Cpne4, Scrt1, Mir96, Abca8a, Gm13629, Pex5l, Tpd52l1, Btn2a2

Down-regulated or lower (251):
5830417I10Rik, Adamts10, Adamts2, Adcyap1, Adgra3, Adra2a, Aebp1, Amy1, Amy2a4, Ankrd54, Ap1s2, Hap1, Apoc1, Arhgap36, Arl10, Asb4, AW551984, Baiap3, Bod1, Brs3, Bsx, Cacna1h, Calcr, Cartpt, Cbarp,
Ccnd1, Ccnd2, Cdh22, Celf6, Celsr3, Ces1d, Cga, Chka, Chodl, Chrm5, Cldn11, Cntnap5a, Col1a2, Col3a1, Coq8b, Crabp1, Crip2, Cstad, Cybrd1, Dcaf10, Dcaf12l1, Dgkk, Dlk1, Dpysl4, Dux,
Ecel1, Efnb2, Emp2, Enpp6, Erp29, Esyt3, Ets2, Fads2b, Flna, Foxb1, Fxyd6, G530012D18Rik, Gaa, Gabre, Gabrq, Gal, Galnt10, Gfap, Ghrh, Gm20747, Gm20809, Gm20815, Gm20852, Gm20917, Gm3500,
Gm5797, Gnb4, Gpc3, Gpc4, Gpr101, Gpr165, Gpr17, Gpr27, Gpr50, Gpr83, Gpx3, Gpx8, Gsn, Gstp1, Ngb, H4c12, Hcn3, Hcrt, Hcrtr2, Hdc, HIST1H2AP, Hpcal4, Hspa13, Htr2a, Ifngr2,
Igkv4-55, Igsf1, Ip6k1, Irs4, Isl1, Isyna1, Kcnk2, Kcnk9, Kit, Klhdc10, Krt77, Lamtor1, Ldlr, Lfng, Lhfpl4, Lhx5, Lman2l, Lrat, Lrig1, Lrp10, Lrrc8c, Magel2, Mal, Mamdc2, Man1a,
Gck, Marcksl1, Mest, Mfsd2a, Mir154, Mir27b, Mir29b-2, Mir29c, Mir300, Mir323, Mir369, Mir377, Mir380, Mir382, Mir496a, Mir539, Mir543, Mir679, Mir680-1, Mmp17, Mog, Msh5, Mt2, Myo5b, N4bp2,
Nat8f2, Nkx2-1, Nnat, Nos1, Npffr1, Npvf, Npy, Nr0b1, Nrp1, Nrp2, Nxph4, Mia, Ovgp1, Pam, Pcdh20, Pcsk1, Pdgfc, Pdyn, Peg10, Pex5, Pgr15l, Pithd1, Pitx2, Plagl1, Plxna3,
Pnck, Pomc, Ppp1r17, Prkg1, Rax, Prph, Psd2, Ptgds, Pthlh, Ptpro, Qrfprl, Rgmb, Rnase12, Rnf122, Rnpc3, Rpl10l, Rprm, Rsph4a, Rsph9, Scgn, Scn2a, Scn9a, Sdf2l1, Sema4f, Sh3gl3,
Shisal2a, Slc18a2, Slc1a4, Slc25a1, Gda, Slit2, Snord14e, Snord16a, Sparc, Spint2, Srd5a1, Srsy, Sstr1, Ssty2, Stab1, Stk32a, Susd2, Tac1, Tac2, Tbx3, Tcp10a, Tent5a, Thbs3, Tmem130, Tmem145,
Tmem179, Tmem181c-ps, Tmem198, Tmem255a, Trim62, Ubfd1, Ucp2, Ugt8a, Unc5d, Uqcc6, Usp17ld, Usp51, Vmn1r114, Vmn1r151, Vmn1r155, Vmn2r35, Vpreb1a, Vwa5b1, Wif1, Wnt8a, Wsb1, Zdbf2, Zdhhc7, Zfp986, Zgpat,
Zim1

Set: Mouse hypothalamus 42 days vs 182 days GDS3895 aging:107
Study: GDS3895
